Gene list: Sivelestat (sodium tetrahydrate)_HCT15
Species: Homo sapiens
Database: Harmonizome dataset Tahoe Therapeutics Tahoe 100M Perturbation Atlas
Description: Sivelestat (sodium tetrahydrate) perturbation in HCT15 cell line (Tahoe Therapeutics)
Set type: drug perturbation
Association: gene-drug perturbation associations by differential expression of gene following drug perturbation
Measurement: gene expression by RNA-seq

Increased expression (100):
FAT1 AHNAK HSPA5 DSCAM HSP90B1 MED13L LRBA SCD CANX LDHA CTNND1 PRELID2 EZR JMJD1C GFPT1 AGAP1 FNDC3B APBB2 ERO1A ENO1 TXNRD1 PGK1 CD2AP RAD51B ZFAND3
IMMP2L BIRC6 ZNF292 HDLBP P4HB SEC31A CTBP2 EIF4B TENM3 LOC112694756 MYH9 RBM39 EEF2 UBR5 RERE KDM4C NF1 PCBP2 NFAT5 FHIP1A TCF12 PRRC2B CNOT2 KRT8 MBD5
ANK3 YWHAE PATJ TAS2R14 UBE2E2 PUM2 MSI2 LCORL PDIA3 PJA2 RAB1A TNFRSF10B PAN3 MON2 MBNL2 EXOC4 GANAB PABPC1 POLR2A ERC1 HNRNPD LMAN1 WAC FAM117B FTH1
HSP90AB1 TBC1D22A ARHGEF12 ACTN4 TNKS WDR26 YWHAZ FUS LSR SPTBN1 SPRED2 SFPQ TMEM263 PPP1R9A HOOK2 GPBP1L1 ARHGAP5 SHROOM3 ASH1L CSDE1 LPP RAD21 UBE2D3 CALR HMBOX1

Decreased expression (100):
- HSP90AA1 (heat shock protein 90 alpha family class A member 1)
- MT2A (metallothionein 2A)
- RPS3 (ribosomal protein S3)
- TMSB10 (thymosin beta 10)
- RPS6 (ribosomal protein S6)
- RPS8 (ribosomal protein S8)
- FTL (ferritin light chain)
- TPT1 (tumor protein, translationally-controlled 1)
- GAPDH (glyceraldehyde-3-phosphate dehydrogenase)
- GBE1 (1,4-alpha-glucan branching enzyme 1)
- RPS2 (ribosomal protein S2)
- RPL37A (ribosomal protein L37a)
- RPS12 (ribosomal protein S12)
- PTMA (prothymosin alpha)
- RPL26 (ribosomal protein L26)
- RPLP2 (ribosomal protein lateral stalk subunit P2)
- RPL35A (ribosomal protein L35a)
- INTS6 (integrator complex subunit 6)
- NPM1 (nucleophosmin 1)
- RPL7A (ribosomal protein L7a)
- RPL19 (ribosomal protein L19)
- RPS27A (ribosomal protein S27a)
- RPL18 (ribosomal protein L18)
- RPLP1 (ribosomal protein lateral stalk subunit P1)
- RPL31 (ribosomal protein L31)
- RPS25 (ribosomal protein S25)
- SET (SET nuclear proto-oncogene)
- RPL36 (ribosomal protein L36)
- RPS19 (ribosomal protein S19)
- RPL7 (ribosomal protein L7)
- RPL11 (ribosomal protein L11)
- RPS29 (ribosomal protein S29)
- PRRC2C (proline rich coiled-coil 2C)
- NAP1L1 (nucleosome assembly protein 1 like 1)
- ITGA2 (integrin subunit alpha 2)
- RPL12 (ribosomal protein L12)
- TPI1 (triosephosphate isomerase 1)
- RPS13 (ribosomal protein S13)
- RPS17 (ribosomal protein S17)
- KTN1 (kinectin 1)
- TUBB4B (tubulin beta 4B class IVb)
- DNAJC5 (DnaJ heat shock protein family (Hsp40) member C5)
- RPL17-C18orf32 (RPL17-C18orf32 readthrough)
- RPS16 (ribosomal protein S16)
- RPL32 (ribosomal protein L32)
- RPS14 (ribosomal protein S14)
- RPL34 (ribosomal protein L34)
- EIF1 (eukaryotic translation initiation factor 1)
- LRRC23 (leucine rich repeat containing 23)
- RPL36A (ribosomal protein L36a)
- RPL35 (ribosomal protein L35)
- ACTG1 (actin gamma 1)
- LUC7L3 (LUC7 like 3 pre-mRNA splicing factor)
- RPL9 (ribosomal protein L9)
- RPS10 (ribosomal protein S10)
- RPL23 (ribosomal protein L23)
- S100A10 (S100 calcium binding protein A10)
- RPS5 (ribosomal protein S5)
- SNX14 (sorting nexin 14)
- RPL21 (ribosomal protein L21)
- RPS27 (ribosomal protein S27)
- RUNX1 (RUNX family transcription factor 1)
- PSMA7 (proteasome 20S subunit alpha 7)
- IFITM3 (interferon induced transmembrane protein 3)
- PFN1 (profilin 1)
- RPL28 (ribosomal protein L28)
- SLC25A5 (solute carrier family 25 member 5)
- TLN1 (talin 1)
- RACK1 (receptor for activated C kinase 1)
- GPC5 (glypican 5)
- CALM1 (calmodulin 1)
- RPL37 (ribosomal protein L37)
- ATF4 (activating transcription factor 4)
- DDIT4 (DNA damage inducible transcript 4)
- SERF2 (small EDRK-rich factor 2)
- FAM107B (family with sequence similarity 107 member B)
- PABPN1 (poly(A) binding protein nuclear 1)
- RPL8 (ribosomal protein L8)
- UQCRB (ubiquinol-cytochrome c reductase binding protein)
- S100A9 (S100 calcium binding protein A9)
- LDHB (lactate dehydrogenase B)
- RPL15 (ribosomal protein L15)
- RPL10A (ribosomal protein L10a)
- RPL5 (ribosomal protein L5)
- H1-4 (H1.4 linker histone, cluster member)
- SEC61G (SEC61 translocon subunit gamma)
- NIPSNAP2 (nipsnap homolog 2)
- SPTAN1 (spectrin alpha, non-erythrocytic 1)
- RNF24 (ring finger protein 24)
- NDRG1 (N-myc downstream regulated 1)
- SERPINB1 (serpin family B member 1)
- RPS23 (ribosomal protein S23)
- COX4I1 (cytochrome c oxidase subunit 4I1)
- RPL27 (ribosomal protein L27)
- TGFB1 (transforming growth factor beta 1)
- TMF1 (TATA element modulatory factor 1)
- AGO3 (argonaute RISC catalytic component 3)
- PPIG (peptidylprolyl isomerase G)
- RPS15 (ribosomal protein S15)
- NACA (nascent polypeptide associated complex subunit alpha)
